# BRD-K53423944_6-[4-(3-chlorophenyl)piperazin-1-yl]-3-cyclohexylpyrimidine-2,4(1H,3H)-dione_PC3_6.0_h_10.0_um

Organism: Homo sapiens
Source: Harmonizome dataset LINCS L1000 CMAP Signatures of Differentially Expressed Genes for Small Molecules
Set type: small molecule perturbation
Association: gene-small molecule associations by differential expression of gene following small molecule perturbation
Measurement: gene expression by L1000 assay

Increased expression (70):
1060P11.3 ADA2 AGA ALDOB ALOX5AP AQP1 AQP9 ARG1 BAMBI CALM1 CD24 CD48 CD59 CEACAM8 CHI3L1 CKB CLC COL3A1 CSTA DCN DEFA4 DSTN EFEMP1 FBXO11 FGFR3
FOSB FPR1 GADD45B GLUL GMFG GSTA1 H2BC8 HSD17B8 HSPA1A ID2 ID3 ID4 IGKV4-1 KRT5 KRT6A LMO4 LUM MAFB MAP1LC3B OLFM4 ORM1 PELI1 PMAIP1 PRG2 RAB11FIP1
RARRES2 RBP1 ROBO1 RUBCNL S100A10 SERPINA1 SERPINA5 SERPINF1 SFN SGK1 SOX4 SPARCL1 STEAP1 TAGLN TAGLN2 TDO2 THY1 TUBA1A TXNIP VNN1

Decreased expression (81):
WDR37, MED13, KIF15, KIF2C, AFF1, KCNK1, NRIP1, ANKRD17, TBC1D31, NPAT, FHL2, SON, GOSR1, CHD7, AKAP10, RRP1B, DUSP4, ZBTB35, SETD5, SLC7A1, TIPARP, PPARG, CROCCP2, FADS1, ZHX2,
KIF18B, ETV5, PXDN, CCNF, REV1, PLEKHA5, NPAS2, PMM2, TMEM63A, MYO10, NUP62, LPIN1, CHD9, MAFF, JMJD6, LARP4, SACS, MGLL, SAMD4A, KRT7, AURKB, MSANTD2, SLCO4A1, FOSL1, CDCP1,
BUB1, GPRC5A, WSB1, CDC25B, UBR5, TAF2, LOC100272216, AGO2, BASP1, ZMIZ1, EDRF1, KEAP1, PFKP, PTK2, TNS3, RNMT, GABPB1, SACM1L, CEP55, FSTL1, SUV39H1, KIF14, PRRC2C, N4BP2L2, FOXJ3,
BAZ1A, TLK2, ANKRD36B, TLCD3A, SLC5A3, FNBP4
